Organism: Mus musculus
Source: Enrichr library Disease Perturbations from GEO
Set type: genes differentially expressed in disease samples or models against controls
Resource: http://www.ncbi.nlm.nih.gov/geo/

Up-regulated or higher (345):
2010109K09Rik, 2010315B03Rik, 2310001H17Rik, 2310067E19Rik, 2410022M11Rik, 2610005L07Rik, 2610202C22Rik, 3110005L24Rik, 4833423F13Rik, 4930518I15Rik, 5330403D14Rik, 5730480H06Rik, 5830411K21RIK, 5930430O07Rik, 6330407A03Rik, 6720403M19RIK, 9230110I02Rik, 9930017N22Rik, A130071D04Rik, A230058F20Rik, A330001L22Rik, A530030E21Rik, AA407881, AB124611, Adam8,
Adar, Aif1, AIM1, Akr1b10, Anxa8, Apobec1, Apobr, Arhgdib, Bnc1, Aspn, Asprv1, Atosa, AU014972, AU015603, AU017263, AU040972, AW112010, B230214O09Rik, Bank1, Basp1, Batf2, BC048546, BC100530, Bcl3, Blk,
Btk, Btla, C2, C3ar1, Calhm6, Camp, Casp4, Ccl12, Ccl20, Ccl8, Ccr1, Ccr2, Ccr5, Ccr6, Ccr7, Cd177, Cd19, Cd22, Cd274, Cd300lb, Cd300lf, Cd33, Cd37, Cd3g, Cd48,
Cd52, Cd72, Cd79a, Cd79b, Cfap97, Chil4, Ciita, Clca1, Cldn4, Clec4a3, Clec4e, Clec4n, Clec5a, Cmpk2, Coro1a, Csf3r, Csprs, Ctse, Cxcl13, Cxcr2, Cxcr5, Cxcr6, Cybb, Cyth4, D11Ertd717e,
D19Ertd409e, D330022H12Rik, D630039A03Rik, D830026I12Rik, Cr2, Depp1, Dnah12, Dtwd1, Dtx3l, Dusp14, Eaf2, Evi2a, Evi2b, Exoc3l4, Fam216b, Fam47e, Fcer2a, Fcmr, Fgr, Flt3l, Fyb1, Gas5, Gbp10, Gbp2, Gbp2b,
Gbp3, Gbp6, Gbp7, Gbp8, Gimap3, Gimap6, Gimap7, Gimap9, Gja4, Gm11772, Gm12185, Gm13889, Gm2897, Gm3373, Gna15, Gp2, Gpr18, Gpr183, Gsta1, Gvin1, Gzma, H2-Ab1, H2-DMb2, H2-Ea, H2-Ob,
H2-Q7, H2-Q8, H2-T23, H2-T24, Hcar2, Hcls1, Herc6, Hsh2d, Hvcn1, Ido1, Ier3, Ifi202b, Ifi209, Ifi44, Ifi47, Ifit1, Ifit1bl1, Ifit3, Ifitm6, Ift70a1, Ift70b, Igfbp5, Igh-VJ558, Ighg, Ighg1,
Ighm, Igk, Igk-V21, Igkv12-46, Igkv15-103, Igkv4-72, Igkv6-15, Igkv6-20, Igkv6-23, Igkv6-25, Igkv8-30, Igkv9-120, Iglc2, Iglc3, Iglv1, Igsf6, Igtp, Iigp1, Il17ra, Il18bp, IL1F9, Il4i1b, Il7r, Irf1, Irf4,
Irf7, Irf8, Irf9, Irgm1, Irgm2, Isg15, Itgam, Jchain, Klk11, Klrd1, Klrk1, Krt79, Lamc3, Lcmt2, Lilrb4a, LOC100038947, LOC100503888, LOC100505087, LOC100505161, LOC433053, Lpxn, Lsp1, Ltb, Mad2l1, Mbip,
Hgf, Mir100hg, Mir22hg, Mirlet7b, Mme, Ms4a1, Ms4a4b, Ms4a4c, Ms4a6b, Msln, Muc16, Myo1g, Mzb1, Ncf1, Ncf4, Ncr1, Nfkbiz, Ngp, Nkg7, Nlrc5, Nupr1, Oas1a, Oasl2, Osr1, P2ry12,
P2ry14, Parp10, Parp11, Parp14, Parp9, Pdcd5-ps, Pdp1, Pelo, Pglyrp1, Phf11d, Phxr4, Pim1, Pira1, Pira2, Plek, Pou2af1, Prdm1, Prdm8, Prg4, Psmb9, Psme2, Ptpn22, Ptprc, Ptpro, Rasl11a,
Rassf9, Reno1, Rfx5, Ripor2, Rnase6, Rrad, Rsl1, Rsph4a, Rtp4, S100a4, S100a8, S100a9, Saa3, Samd9l, Sell, Serpina3g, Sft2d3, Siglecg, Slc28a2, Slc35d2, Slc38a6, Slfn1, Slfn2, Slfn3, Slfn4,
Slfn8, Snhg3, Sox2, Spa17, Spib, Spin4, Spopl, Sptssb, Srsf5, Stap1, Stat1, Stat2, Steap4, Stfa2l1, Swsap1, Tap1, Tap2, Tasl, Tbc1d10c, Tcra, Tff2, Tgtp1, Tifab, Tlr1, Tlr13,
Tlr2, Tmt1a3, Tnfrsf13b, Tnfrsf17, Tnfsf10, Trav9d-3, Treml6, Trim21, Trim30a, Trim30d, Usp18, Wars1, Xcr1, Xlr4c, Zbp1, Zfp119b, Zfp386, Zfp90, Zhx2, Zkscan4

Down-regulated or lower (254):
1200015M12Rik, 2900001G08Rik, Grp, 5730409L17Rik, 5730409N24Rik, 5830436I19RIK, 6030422H21Rik, 9130022E09, 9930024M15Rik, AA408213, Abcg2, Ackr5, Acsm3, Adamts1, Adamts9, Adipoq, Adrb2, Agpat2, Ahsa1, Ahsa2, Ahsp, AI747448, Aldob, Amotl2, Ang4,
Angptl4, Anpep, Aoc1, Aoc3, Apoa1, Apol11b, Apold1, Areg, Arl4d, Arrdc3, Atf3, Atp8b1, Avpi1, AY761184, Bag3, BB144871, BB166591, Bcl6b, Bex1, Bpifa1, Btg2, C230007H23Rik, C79601, Ca1, Ca3,
Cacybp, Ccdc117, Ccl25, Ccn1, Cdh17, Cdhr2, Cdr2, Cebpb, Cebpd, Ces2b, Cfd, Cftr, Chdh, Chgb, Chordc1, Cidea, Cidec, Cited2, Clca4a, Clec2h, Clrn3, Col10a1, Coq10b, Cox8b, Crispld2,
Csrnp1, Csrnp2, Ctla2b, Cubn, Cyp1a1, Cyp2a5, Cyp2e1, Cyp4f14, D230019N24Rik, D9Wsu90e, Dbp, Ddit4, Dedd2, Defa-rs10, Defa-rs2, Defa22, Defa24, Defa29, Defa31, Defa4, Defa5, Depdc7, Dgat2, Dmbt1, Dnaja1,
Dnaja4, Dnajb1, Dusp1, DXErtd242e, E030047P09Rik, E430024C06RIK, Egr1, Ephx2, Eps8l3, Errfi1, Esm1, Esr2, Fabp2, Fabp4, Fabp6, Fasn, Fbxo30, Fos, G0s2, Glb1l3, Gm1123, Gm13648, GM9817, Gpd1, Guca2a,
H3c14, Hbb-b2, Hpcal4, Hsp90ab1, Hspa1a, Hspa1b, Hspa4, Hspa8, Hspb1, Hspd1, Hspe1, Hsph1, Irs2, Irx1, Irx2, Itln1, Jmjd6, Kcne4, Kcnk5, Klf15, Klf2, Klf4, Krt20, Lgals2, Lgals4,
Lncpint, LOC100048743, LOC100504898, Lpl, Lypd8, Lyve1, Maff, Mat2a, Mbd1, Mcl1, Mep1a, Mep1b, Met, Mptx1, Mt1, Mt2, Muc13, Muc17, Muc2, Myl1, Myo1a, Naa16, Naaladl1, Nfkbia, Noct,
Nppa, Nppb, Npr3, Nr1d1, Nr4a1, Nr4a2, Nrarp, Olfm2, Orm1, P4ha1, Pck1, Pdk4, Pdzk1, Per1, Phgr1, Phlda1, Pla2g2a, Plekhf1, Plin4, Plvap, Rbp7, Ppp1r15a, Prap1, Prdx6, Prss16,
Ptgs2, Rag1, Rasgef1b, Reg3b, Reg4, Retn, Rgcc, Rgs5, Rhob, Rnf125, Zfp36, Rsrp1, Saa1, Sertad1, Siah2, Slc10a6, Slc27a2, Slc4a1, Slc51a, Slc51b, Slc5a3, Slc7a9, Snai2, Snrk, Spink1,
Spink4, Sprr2a1, Sprr2a2, Stbd1, Stip1, Tatdn2, Tbata, Tent5a, Tff3, Thbs1, Thrsp, Tm4sf20, Tmem252, Tmem45b, Tmem88, Tmigd1, Tnfsf9, Tob2, Tsc22d3, Ubc, Ucp1, Ucp2, Usp2, Uspl1, Vegfc,
Vil1, Wnt2, Zg16, Zmym1

Gene set: cystic fibrosis DOID-1485 mouse GSE3100 sample 1056
Study: GSE3100
